# Dibutyrylcyclic-Gmp

Organism: Homo sapiens
Source: Enrichr library LINCS L1000 Chem Pert Consensus Sigs
Set type: genes differentially expressed after treatment with a drug or compound
Resource: https://maayanlab.cloud/sigcom-lincs/#/Download

Up-regulated or higher (247):
ABAT, ACP6, ACSL3, ACTN4, ADA, ADAM12, ADAMTS1, ADD3, ADGRG6, AHCY, AKAP12, ALCAM, ALDH1A3, AP1S2, APMAP, ASRGL1, ATAD2, ATP11B, ATP6V1D, ATRN, BAZ1A, BIRC5, BTG3, C3, C7,
CAV1, CCDC47, CCDC86, CCNA2, CCND1, CCT2, CD200, CD58, CD93, CDCA4, CDH2, CDH6, CDHR1, CDKN2C, CDKN3, CFI, CHSY1, CLCA1, CLIC3, CNIH1, CNOT6, COLEC11, CPVL, CRK, CSGALNACT1,
CTPS1, CTSB, CXADR, CXCL8, CYP3A5, CYP4B1, DCK, DDX21, DEFA6, DEFB1, DHRS2, EHBP1, EIF2S2, EIF2S3, EIF3M, EIF4G1, EIF5, EIF5B, ELOVL5, EML1, EPHB2, ESR1, EVI5, F2R, F2RL1,
FAM107A, FCGBP, FHL1, FLNB, FMR1, FSTL3, FZD6, GABRE, GBP1, GJA1, GLT8D1, GNAS, GNG11, GPRC5A, GSTM3, GTPBP8, HDAC9, HHEX, HIVEP2, HOXB2, HPRT1, IARS2, ID1, ID4, IFI16,
IFI44, IFIH1, IFIT1, IFT57, IGFBP3, IL13RA2, IL1RAP, ITGA4, ITGA6, ITGB1BP1, ITM2C, KCTD12, KIAA0753, KLK10, KLK7, KLK8, KRT18, KRT19, LAMA5, LAMB1, LAMC1, LIMA1, LIMS1, LMNB1, LPAR6,
LRRFIP1, MAGEA12, MAGEA3, MAGEA6, MAOA, MATN2, MBOAT7, MEIS1, MGST2, MLLT3, MMP10, MOK, MRPS16, MTMR1, MUC16, MXRA5, NAB1, NDC1, NEK7, NIPA2, NOP16, NOP56, NOSIP, NPR1, NPR3,
NXN, NXT2, OAT, PAK4, PCLAF, PCNA, PCP4, PDE8B, PDZD2, PECR, PEG3, PHACTR2, PHKA1, PLA2G2A, PLAC8, PLAT, PLEK2, PODXL, PPA1, PPP2R5E, PRAME, PRL, PRSS21, PSMB4, PSMC4,
PSMD6, PSMD8, PTGER4, PTGIS, PTTG1, RAB4A, RASSF2, RBMS1, RBP1, RGS5, RIPK4, RNASE6, RNF130, RPS6KA3, RRS1, RTP4, RUBCN, SAMD4A, SCUBE2, SEMA3C, SERPINB2, SERPINE2, SLC26A2, SLCO1B3, SMARCA1,
SNRPB2, SNX13, SPARC, SPATS2L, SPDL1, SPINK2, SPON1, SRC, SRGN, SRPX, STXBP3, STXBP6, TACC1, TBC1D1, TBC1D8, TFPI2, TFRC, TKT, TM4SF1, TMEM126B, TNFRSF21, TOP2B, TPBG, TPM4, TPX2,
TRA2B, TRAF3, TRIM44, TSPAN13, TUBB6, TXNDC9, TYMS, UBA2, UBE2S, UBE3C, USP18, UTP14A, UTP3, VCL, VTCN1, WT1, WWC1, YAP1, ZBED2, ZBTB1, ZNF302, ZW10

Down-regulated or lower (248):
DEFA4, PSIP1, YBX3, SORBS2, SIRT1, CHP1, PRF1, TCF7L1, ACAT1, CSF2RB, FTH1, SORBS3, TFF3, GPM6B, ANK2, PLXND1, BRD3, BSDC1, COPS7A, PDGFD, G3BP1, CYTL1, HTATIP2, SEMA6A, TCEAL2,
MDK, LCK, ASCL1, PDGFA, CHST15, CDK5RAP3, BARX1, HSPB8, PRG2, FBXO2, ACTA1, RRAS2, HBD, GPX4, CCL4, CALML5, TST, SHB, HLA-DQA1, CXCL14, CNOT4, TPGS2, NTS, COL9A2, MICU2,
CXCL12, PSPH, NUDCD3, CRABP1, BPHL, TUBB2B, TCIM, IL32, VDAC1, CD52, CTSW, ERBB2, RARRES2, HSPA9, NVL, NEBL, HERPUD1, COX7A1, PGAP3, PLEKHA5, CXCL13, CST2, SERPINA1, SYT1, RET,
ITPR3, CALML3, HMOX1, C1S, TCN1, CXCL5, ANO10, HEPH, FBN2, CR2, UPP1, SERPING1, RABGAP1L, CCL8, GREM1, GRB7, EIF2AK1, ALDOB, AUTS2, OLFM1, FGF13, TRIM2, CCL5, TAC1, FCGRT,
S100A12, CDK14, GZMH, GTF3A, NIT2, QDPR, IPO13, CRYBG1, ABL1, SPRY2, FBXO28, MSRB2, GZMA, RTN1, CLC, CRLF1, NCK1, MTUS1, CHMP4A, SEPHS1, MED24, BIN1, DYSF, S100P, PSMB2,
RBPJ, ARG1, TNC, SF3A3, ATP1A2, CALB1, NGRN, KLRD1, ALDH1A1, PENK, TMEM176B, NKG7, PTN, PDLIM4, IL2RG, FECH, AKR1C1, TSPAN8, MMP9, PPP1R3C, CUTA, ELL2, PTP4A2, TARP, TSC22D1,
RORA, CHI3L1, CYP1B1, EPB41L3, MXI1, DDIT4, MPST, MAPK13, KLRF1, RRAGD, UCHL1, LPAR1, NPY, PRSS8, SOX9, SPINK1, PTPRD, CYB5R1, KLF2, CHN1, NAMPT, ARHGEF10, C1R, CPQ, TXNIP,
BANK1, MSMO1, BAG3, VCAM1, DLC1, NUP85, TPP1, RNF187, TSC22D3, ALDH6A1, GOLM1, CD36, CALCA, FAIM2, ASS1, PRKCB, CAPN2, CD8A, AKR1C2, NQO2, CST1, FKBP11, TRAPPC3, PRDX2, GAL,
DCLK1, PSAT1, CDKN1A, GNLY, AKR7A3, ASNS, GZMK, ZNF24, ALDH3A1, LTF, MOXD1, ALDH2, SLAMF1, NFATC3, TRIB2, LY86, PAX5, CHAC1, ADH1B, ZBTB20, NME3, CH25H, G0S2, PPDPF, EPCAM,
PLCB3, TULP4, GSTA1, OGT, SUPV3L1, TMEM176A, MAOB, SESN1, RBPMS, TGIF1, TMEM63A, TUBB2A, SERPINB4, MYBPC1, KLRB1, CCND2, SEMA4D, MME, PHLDA1, PPL, HBP1, STUB1, SLAMF7
